AA-14-VK39_0.01uM
Homo sapiens, Harmonizome dataset NIBR DRUG-seq U2OS MoA Box Gene Expression Profiles

Dose=0.01uM, N-[4-[[(2S,3S,4R,5R)-5-(6-aminopurin-9-yl)-3,4-dihydroxyoxolan-2-yl]methylsulfanyl]butyl]-N-[[3-(4-chlorophenyl)phenyl]methyl]-3-methyl-3-(2,4,5-trimethyl-3,6-dioxocyclohexa-1,4-dien-1-yl)butanamide (Novartis, 137333447)

Link: https://pubchem.ncbi.nlm.nih.gov/compound/137333447
Set type: drug perturbation
Association: gene-drug perturbation associations by differential expression of gene following drug perturbation
Measurement: gene expression by RNA-seq

Increased expression (2):
- RPS13 (ribosomal protein S13)
- MCM4 (minichromosome maintenance complex component 4)

Decreased expression (1):
- COMMD3 (COMM domain containing 3)
